Gene list: MAPK12 knockdown 96h HCC515
Species: Homo sapiens
Database: Enrichr library L1000 Kinase and GPCR Perturbations
Set type: genes differentially expressed after knockdown, knockout, mutation or overexpression of the named gene
Resource: https://clue.io/

Up-regulated or higher (300):
AAK1, ABCB8, ACAA1, ACVR2B, ADAM18, ADGRB3, ADGRE3, AMELY, AP5S1, AP5Z1, APBA1, APOBEC2, ARFGAP1, ASCL3, ASMT, ASPA, ATAD3A, ATF7, ATP6V0E2, B3GNT2, BAIAP3, BCL2L10, BCL3, BORCS8, BRIP1,
BRME1, C1orf21, C1R, C22orf46P, C8A, CASR, CCR10, CDCA8, CEP15, CFAP410, CFAP45, CFHR2, CHRNA10, CHRNE, CLDN5, CLEC7A, CLPP, CNTLN, COPS4, COX11, CRY2, CSN1S1, CT55, CT62, CUTA,
CYP20A1, CYP2C9, CYP3A43, CYP51A1, DDC, DDR2, DHODH, DKK4, DLGAP5, DNAJA4, DNAJB9, DNMT3L, DRICH1, DUX4L8, DYSF, DZANK1, EFR3B, ELAPOR1, ELAVL1, EPHA3, ERCC2, EWSR1, FAM182B, FAR2, FASLG,
FCN2, FEZ2, FGF21, FHL3, FLII, FLNC, FOXN1, FRMD4A, FRMD8, G6PC2, GADD45G, GAGE1, GEMIN7, GLRX2, GNL3LP1, GNRH2, GOLGA2P5, GPR32, GPSM2, GPX5, GRB10, GYS2, H2BC12L, H4C8, HAAO,
HACL2, HDAC11, HINFP, HTRA2, HYAL2, HYAL4, HYDIN, IBA57, ICOSLG, IGF2R, IGL, IGLV6-57, IKZF4, IPO4, IQCE, IRF4, ITGAL, JRK, KATNA1, KIAA0319, KIAA1654, KIRREL1, KLHL35, KLK14, KLK15,
KRT19P2, KRT32, KSR1, L3MBTL1, LANCL2, LAX1, LCP1, LILRA5, LINC02249, LIPE, LOC100130331, LOC100506162, LPL, LRRC1, LRRC3, LTF, LYN, MAP3K10, MARCHF7, MED31, MINDY3, MKRN3, MLLT10, MMRN2, MOCS3,
MRGBP, MRPL2, MSANTD2, MSH4, MST1L, MYH7B, MYL10, N4BP3, NAA11, NAALAD2, NAB1, NBR2, NCOR2, NDUFA6, NDUFS6, NECAB2, NEURL1, NOL6, NOP53, NPR3, NPRL3, NRF1, NRG1, NRXN1, NTSR1,
NXF2, OGA, OPRM1, ORC5, PAGE1, PAPPA2, PCDHB1, PCDHB6, PCSK2, PDE3A, PDIA5, PEAK1, PGAM1, PGCKA1, PHAF1, PHF20, PIP4K2B, PKD2L1, PNLIP, PPID, PPP2R1B, PPY2P, PRELP, PRKAR1B, PRKCD,
PRSS1, PSG11, PSG9, PTP4A1, PTPN1, PTPRB, PXMP4, QPCTL, RAB11FIP1, RAB3IL1, RBPJL, RCL1, RGS12, RGS19, RGSL1, RHO, RIOX1, RLBP1, RPL26, RSPH6A, RSU1, RUNX2, S1PR1, SAFB, SCFD1,
SCN11A, SCN3B, SERPINA4, SIRT1, SIRT3, SKAP1, SLC14A2, SLC15A3, SLC39A9, SLC44A1, SLC4A1AP, SLC5A12, SLC66A3, SLC6A2, SLC6A7, SLC7A6, SLC8A1, SLCO1A2, SMC5, SNRK, SPATA2, SPATA6L, SSTR1, STXBP1, SUGP1,
SYNCRIP, TACR2, TAFAZZIN, TBC1D30, TBX19, TBX2, TBX21, TCF15, TCP11L1, TEK, TESPA1, TFDP2, TFDP3, THOC1, TIE1, TLE1, TLE6, TLX1, TMC5, TMEM140, TMEM238L, TMEM50B, TMEM63A, TNFRSF14, TNFRSF9,
TRIM37, TRIM46, TRPM6, TTC38, TUB, TUBB4B, TXLNG, UMOD, UQCRFS1, VEZF1, VPS4B, WDR5B, WNT8B, XDH, YAF2, ZC3H15, ZFP64, ZKSCAN8, ZNF174, ZNF200, ZNF324B, ZNF35, ZNF480, ZNF518A, ZNF574

Down-regulated or lower (300):
ABCB6, ABCB7, ABCB9, ABCF2, ACSM1, ACTR1A, ADAM29, ADAMTS20, ADARB2, ADGB, ADGRG3, ADPGK, ADTRP, AFF2, AKAP6, AMHR2, ANAPC10, ANKRD7, AP4E1, APBA2, ARB2A, ARHGAP1, ARHGDIB, ARMC7, ARSB,
ASB1, ASH1L, ASIP, ATP1A1, ATP6AP1, AZGP1P1, BEND5, BTBD18, C11ORF48, C13ORF41, CACNB2, CACNG5, CADPS, CAMSAP2, CCDC88C, CD63, CDC42EP4, CDKL1, CENPM, CEPT1, CHRM4, CIAO1, CIITA, CLCA2, CLEC4E,
CNGA3, COPG1, CPS1, CRELD1, CRYBA4, CRYM, CTNS, CUEDC1, CUX1, CWH43, CYP2B6, DBT, DDAH1, DENND1B, DHRS7, DKFZP434C153, DMP1, DNAH2, DNAL4, DPF2, DPY19L1P1, E2F1, ECE1, EIF5B, ENOX2,
EPB41, EPHA5, FABP2, FAM13C, FAM204A, FASTK, FBXW10B, FHIT, FKBP15, FLJ11292, FNDC3A, FOXN3-AS2, FRYL, GABRA4, GAPDH, GATB, GDF15, GMEB1, GNAZ, GPR107, GPR25, GPR75, GRIA4, GRIN2B, GRM7,
GSN-AS1, GYPE, H2AC18, H2BC3, H3-3B, HAMP, HIPK1, HNF1A, IFNA21, IGH, IGHG1, INO80B, INTS5, ISOC2, ITCH, ITGA2B, ITPKB, KAT6A, KCNA10, KCNE1, KCNK13, KCNV2, KDM4D, KIF1C, KIT,
KLHL22, LARS2, LDB3, LINC00652, LLPH, LMTK2, LOC100129250, LOC100505870, LOC282997, LOC57399, LPCAT3, LRCH3, LRRC41, M6PR, MAP3K13, MAST2, MCCC1, MDM4, MED27, MMUT, MORC3, MPHOSPH10, MPL, MR1, MRAS,
MRC2, MROH7, MRPL58, MTUS2, MYL3, MYLK3, NABP2, NACC2, NDUFA9, NFATC1, NGDN, NIN, NOL8, NPFF, NPHP1, NPY6RP, NR2E1, NRDE2, NRP2, NSUN7, OCA2, OPA1, OR3A2, OR5I1, OSBP2,
OVGP1, OVOL1, P3H2, PABPC1, PACRG, PAK2, PAK5, PCDHA2, PCYT1A, PDCD2, PF4V1, PFKFB4, PHLDB1, PIK3C3, PKD2L2, PLEKHB2, POMGNT1, PPIB, PPWD1, PRKAA2, PRORP, PSME2, PTPRJ, PVT1, R3HDM4,
RAB40C, RABL6, RAC3, RAD54L2, RASAL2, RBMS2, RCE1, RFPL3S, RGCC, RHD, RNASE3, RNF139, RNF17, RNF19A, RNLS, RPAP1, RPL23A, RPL28, RPL30, RPL32, RPL37, RPS10, RPS13, RPS14, RPS20,
RPS24, RPS27, RPS6, RREB1, SAMD14, SAP130, SCAMP1, SCAND1, SDHAF3, SEC62, SFT2D2, SHC1, SIM1, SLC19A4P, SLC25A4, SLC30A4, SLC35A2, SLC35F6, SLC4A4, SLC5A2, SLC7A4, SMIM2, SND1, SNX1, SORCS3,
SP4, SPAG7, SPATA31F2P, SPTA1, SPTLC1, SRPX2, SRSF6, STK16, STXBP6, SUN2, SYCE1L, TAAR5, TAB2, TAOK2, TAS2R3, TAT, TCP1, TEX13A, TIGD6, TLL2, TMEM123, TMEM165, TMEM184C, TMOD1, TNPO2,
TPT1, TSKS, TTLL3, TUT1, UBE2L3, UBXN7, UPF3B, UQCRC2, USP29, VPS13D, WASHC4, ZC3H11A, ZC3H7B, ZDHHC3, ZDHHC4, ZNF157, ZNF205-AS1, ZNF250, ZNF280B, ZNF460, ZNF493, ZNF532, ZNF550, ZNF629, ZNF79
